BRD-K57080016_selumetinib_BT20_3_h_0.04_um
Homo sapiens, Harmonizome dataset LINCS L1000 CMAP Signatures of Differentially Expressed Genes for Small Molecules

Set type: small molecule perturbation
Association: gene-small molecule associations by differential expression of gene following small molecule perturbation
Measurement: gene expression by L1000 assay

Increased expression (27):
- ACTA2 (actin alpha 2, smooth muscle)
- BZW2 (basic leucine zipper and W2 domains 2)
- CITED2 (Cbp/p300 interacting transactivator with ED-rich tail 2)
- COL1A1 (collagen type I alpha 1 chain)
- COL1A2 (collagen type I alpha 2 chain)
- COL3A1 (collagen type III alpha 1 chain)
- CYP1B1 (cytochrome P450 family 1 subfamily B member 1)
- EFEMP1 (EGF-like fibulin extracellular matrix protein 1)
- FBN1 (fibrillin 1)
- FBXO21 (F-box protein 21)
- FN1 (fibronectin 1)
- GNAS (GNAS complex locus)
- IFT57 (intraflagellar transport 57)
- INHBA (inhibin subunit beta A)
- MAOA (monoamine oxidase A)
- MMP7 (matrix metallopeptidase 7)
- MMP9 (matrix metallopeptidase 9)
- PROM1 (prominin 1)
- PSD3 (pleckstrin and Sec7 domain containing 3)
- PTGS1 (prostaglandin-endoperoxide synthase 1)
- QPCT (glutaminyl-peptide cyclotransferase)
- SORBS3 (sorbin and SH3 domain containing 3)
- SPINT2 (serine peptidase inhibitor, Kunitz type 2)
- TESC (tescalcin)
- TGFBI (transforming growth factor beta induced)
- TIMP1 (TIMP metallopeptidase inhibitor 1)
- UCHL1 (ubiquitin C-terminal hydrolase L1)

Decreased expression (23):
- EFHD1 (EF-hand domain family member D1)
- HPGD (15-hydroxyprostaglandin dehydrogenase)
- MBP (myelin basic protein)
- SLC2A10 (solute carrier family 2 member 10)
- PHLDA1 (pleckstrin homology like domain family A member 1)
- AUTS2 (activator of transcription and developmental regulator AUTS2)
- MAL (mal, T cell differentiation protein (MAL blood group))
- MAFF (MAF bZIP transcription factor F)
- CD24 (CD24 molecule)
- SRSF6 (serine and arginine rich splicing factor 6)
- FAS (Fas cell surface death receptor)
- IGHM (immunoglobulin heavy constant mu)
- NAV2 (neuron navigator 2)
- AKR1C3 (aldo-keto reductase family 1 member C3)
- CRYAB (crystallin alpha B)
- EGR3 (early growth response 3)
- AKR1B10 (aldo-keto reductase family 1 member B10)
- MEF2C (myocyte enhancer factor 2C)
- 1060P11.3
- FOSL1 (FOS like 1, AP-1 transcription factor subunit)
- DUSP4 (dual specificity phosphatase 4)
- GCLC (glutamate-cysteine ligase catalytic subunit)
- IER3 (immediate early response 3)
